Genes Down-Regulated In Cerebellum Of 12 Week Old Atxn1[154Q/2Q] Vs WT GSE122099
Mus musculus, Enrichr library HDSigDB Mouse 2021

Study: GSE122099
Set type: gene signatures collected for Huntington's disease research
Resource: https://www.hdinhd.org/

Genes (1201):
Gabrq, Nwd2, Stx1a, Stc1, Rab27b, Lrfn2, Insyn2a, Foxp2, Kcns3, Adamts4, Papss2, Dlk2, Cacna1s, Nkd2, Tacr3, P2ry12, Elfn2, Oprm1, Homer3, Slc27a2, Fxyd7, Npy1r, Lhpp, Glra4, Hmga1,
Chrnb3, Emilin2, Kcnv1, Daam2, Idi1-ps1, Insyn1, Prkar2b, Gchfr, Prkcg, Map3k20, Pttg1, Adam23, Gabra3, Msmo1, Vip, Grem2, Htr7, Shank2, Lrrn2, Adgrg2, Pygb, Nkx6-2, Stk32c, Pls1, Atp1b1,
Pxdn, Kcnq2, Baiap2, Lxn, Ahi1, Cyp46a1, Cdr2, Gpr83, Fibcd1, Gpr139, Entpd3, Cttnbp2, Aspa, Tef, Rtn4, Trpm2, Kcnk15, Bend6, Col24a1, Gria3, Tacr1, Kcng1, Calm1, Entpd2, Spock2,
G3bp2, Larp1, Tmem130, Vstm5, Kctd9, Egr3, Ncam2, Nrarp, Gpr61, Hsd3b7, Mast4, Ddn, Vipr2, Igsf1, Slc5a5, Tex261, Clu, Npy5r, Cd81, Prmt8, Scrt1, Rab9b, Maob, Galnt16, Elavl2,
Ldlrap1, Acan, Inf2, Kcnma1, Sik3, Hrh3, Gpld1, Agrn, Ddit4l, Meis2, Vsnl1, Pogk, Kcns1, Pacsin2, Camk1g, Smim1, Eda, Brd3os, St6gal2, Ephb3, Mal2, Cck, Kcnh5, Entpd6, Pitpnm2,
Hmgcs1, Srl, Amigo2, Kcnt2, Csgalnact1, Cnih2, Rimbp2, Tent5a, Cdh6, Ncdn, Hopx, Katnal1, Kcnh7, Plxna4, Pax7, Shisal1, Slitrk6, Llph, Magel2, Abr, Manf, Rnf157, Rxrg, Kcnc2, Pcdhgc3,
Efcc1, Cnmd, Npr1, Tcap, Arhgap26, Dnah1, Dnajb2, Gaa, Rhbdd2, Rapgef5, Stmn1, Tmem91, Bnipl, Pianp, Camk2n1, Ptprz1, Sertm1, Slc6a17, Hrh2, Anks1b, Gabbr2, Nsf, Tifab, Cep76, Patj,
Stap2, Glra3, Tenm4, Sstr1, Rasgrp2, Ackr4, Plekha7, Camk1, Arhgap5, Rgs2, Opalin, Tubb2b, Plvap, Grhpr, Strn3, Chrna3, Cyp27a1, Pcbp4, Nkain2, Pou3f1, St3gal1, Mal, Etnppl, Lonrf3, Clip2,
Vgll3, Mir100hg, Sytl2, Gfra1, Clcn1, Grik4, Ido2, Rgs6, Ostn, Ttll3, Gja1, Plpp6, Fndc9, Map7d2, Ptk2b, Kcnc4, Cdh9, Tmie, Clmn, Npy2r, Ngb, Ttc3, Arhgef10, Aif1l, Oprk1,
Dpy19l1, Pcp4, Agfg2, Vstm2b, Snrk, Vcam1, Crtac1, Rnf227, Rhbdl3, Npffr1, Cbarp, Gabra4, Ppp1r14a, Ndrg2, Lpar1, Itgb4, Slc25a25, Sox10, Begain, Fst, Cplx3, Mafa, Nmral1, Edil3, Tcf7l2,
Opn3, Sema5b, Ccne1, Tsc22d3, Arl3, Svep1, Pter, Lhx5, Phkg1, Col5a1, Kcnk13, Crocc, Tmcc3, Pitpnm3, Pcp2, Klhl1, Ptpru, Pam, Dbndd1, Slc6a1, Abhd8, Pmepa1, Tprkb, Mag, Slc6a6,
Ednrb, Kcnq5, Cpne7, Chchd6, Atp2b2, Stk35, Tmem47, Pou4f1, Shisa7, Syt7, Baiap3, Stac2, Gpx3, Tcerg1l, Carhsp1, Gria1, Dlgap2, Pnpo, Cd38, Ablim2, Spire2, Dzank1, Ripor2, Selenow, Dnm3,
Mprip, Rpp25, Icmt, Soat1, Tanc2, Pcdhgc4, Robo2, Kcnb1, Sbk1, Myrf, Pamr1, Arhgef4, Plbd2, Olfm2, Gamt, Unc13d, Pdyn, Plxnb3, Tdrp, Kctd4, Zdbf2, Tfap2d, Plppr5, Krt77, Gins2,
Cercam, Myoc, Kmt5a, Prkcd, Mme, Zfhx4, Rasal1, Kcnab3, Nrgn, Hspa12a, Rhobtb2, Slit1, Arhgap24, Timp2, Ywhag, Trpc3, Egfl6, Pak6, Lrig1, Col16a1, Grid2, Ak5, Sorcs2, Kcng2, Scn1a,
Flywch1, Dnah10, Lypd1, Adgra1, Efna3, Elapor1, Gal3st1, Per3, Rorc, Ppp4r4, Rasgrf1, Rhog, Il1rapl2, Hapln1, Thsd7b, Plp1, Stac, Svil, Ptprf, Ppp1r17, Ccdc187, Chrnb4, Dym, Dock10, Tmem179,
Miat, Ccer2, Ecel1, Usp29, Arhgap32, Tmem278, Tex2, Sccpdh, Impg2, Nrsn2, Cacnb2, Arhgap20, Tnfaip6, Fam107b, Epha6, Arf3, Cachd1, Ier5l, Cep126, Cbx5, Resp18, Tubg2, Kcnj10, Rtkn, Nefh,
Jade2, Ctxn2, Tnfrsf21, Slc6a4, Tnk2, Cpeb1, Flrt1, Nkain4, Kcnj14, Pou3f2, Tox2, Col11a2, Rxfp3, Rmdn3, Emx2, Rpusd1, Phlda3, Hap1, Tmem63a, Dynll2, Rwdd2a, Tmem123, Susd4, Trim36, Tomm34,
Kalrn, Cpne4, Kcng4, Cdh10, Gdf11, Gng13, Nuf2, Mybpc3, Kcnj2, Esr1, Tac1, Hcn4, Syne2, Paqr7, Kcnc1, Npy, Ctxn1, Sstr2, Ddc, Crebl2, Sst, Lrfn5, Arrb1, Ush1g, Amotl1,
Vwa5b1, Vwa1, Nxph1, Pllp, Magi3, Lrrc55, Ncs1, Cntn5, Chsy3, Josd2, Senp2, Erbb3, Atmin, Bnip5, Cdc20, Gfod1, Tmem150c, Kif21a, Itih3, Htr4, Them6, Zdhhc14, Ntsr2, Rab3d, Camk1d,
Tspyl2, Gabrg3, Ier3, Adgrb1, C1ql3, Fads2, Arhgef33, Padi2, Sfrp2, Atl2, Sorcs1, Slc17a6, Omg, Cacna2d2, Alpl, Grp, Tmem94, Nlgn2, Il1rap, Stk32b, Irs4, Bambi, Cacna1g, Cnp, Gabrg1,
Ankrd6, Olfml1, Pcbd1, Rerg, Atp2b4, Dusp5, Shox2, Cpne6, Basp1, Akap6, Kctd12, Doc2a, Pfkfb3, Lbhd2, Septin5, Lyrm4, Slc35d3, Als2cl, Bcl11a, Agbl4, Psd, Cst3, Syt6, Pnma2, Sox1,
Gjc3, Hpcal4, Gsg1l, Eps8l2, Irx2, Tchh, Gpr37, Grm7, Pcsk2, Nr2e1, Hpca, Tmbim1, Calb1, Cldn11, Tal1, Slc6a7, Foxp4, Ppm1f, Ptprt, Csrp1, Kcnj4, Gdf10, Sparc, Ly6h, Hipk2,
Ccdc85a, Arnt2, Nr2f6, Rmi2, Sh2d5, Nptx2, Oscp1, Notum, Grip2, Foxb1, Slc24a4, Slc7a11, Cbln2, Fam120b, Pdzd2, Rspo3, Tspan18, Cox6b2, Chrna4, Marchf1, Pcdh8, Pcdh18, Igdcc4, Asb16, Sntg1,
Lrp8, Itpka, Gabra5, Gfod2, Klk6, Grik1, Ppp2r5c, Wsb2, Grid1, Kank4, Sox11, Mmp15, Gnal, Tmem196, Fam43b, Hlf, Crhbp, C2cd4c, Fgfr3, Samd8, Gabre, Arhgdig, Ly6g6e, Pcdh19, Gpr17,
Camk2a, Aqp4, Mdfi, Pcdh15, Frmpd3, Zdhhc15, Ttyh1, Fam222a, Pcdh17, Cdh13, Ccdc92, Cryab, Nacc2, Ptprk, B3gat1, Ajap1, Inhbb, Cep72, Ston2, Rprml, Nsmf, Ipo5, Cx3cl1, Stau2, Cabp1,
Pcdhac1, Eif5a2, Serpine2, Nhs, Bcat1, Fam217b, Tshz2, Sel1l, Chrm1, Zmat3, Trim59, Tox, Npnt, Fam163a, Camkk1, Slc12a5, Gpr63, Hpcal1, Chst8, Slc36a2, Aifm3, Sulf2, Ppp1r1b, Fat3, Kcnf1,
Mlph, Tspan11, Rcan2, Ldb2, Slc16a11, Vat1, Acsl3, Espn, Spire1, Plxdc1, Tnfsf13b, Kcnab2, S1pr1, Mif, Col11a1, Reps2, Cd82, Mcf2, Grm4, Camkv, Vamp1, Trerf1, Slc1a6, Vsig2, Mchr1,
Dcun1d4, Sema3c, Wwox, Ephb6, Tmem119, Mmp17, Heg1, Ephx2, Fam20c, Scg2, Epb41l1, Aldh1b1, Cables1, Clstn2, Rasd2, Erich5, Thy1, Phgdh, Mttp, Pde2a, Grid2ip, Zbtb7c, Gjb1, Il34, Zcchc12,
Insm1, Kcna6, Fhdc1, Gnl1, Prkg2, Lypd6b, Chd5, Cracdl, Mn1, Grm5, Celf6, Atrnl1, Ap1s1, Amz1, Plcl1, Scn7a, Kcnip1, Fgd3, Dynll1, Sox14, Pcdhgc5, Alad, Dok6, Rtl5, Hhipl1,
Ddr1, Mboat7, Neurl1b, Tpbg, Rnf19b, Efnb3, Cep290, Faap20, Mpv17l2, Col18a1, Atg9b, F2r, Asrgl1, Tmeff1, Slc5a1, Adarb2, Pcgf5, Prickle2, Vgf, Nfe2l1, Mcam, Gda, Lix1, Col6a5, Ankrd34c,
Sncg, Pepd, Dclk3, Doc2b, Ccdc63, Spns2, Tmem176a, Coq8a, Synpo, Asic4, Tmtc1, Sdc1, Pdlim2, Agt, Kcnip4, Mfge8, Th, Klc2, Pde9a, Adcy2, Srgap1, Rarres2, Dhcr24, Kif17, Tmem158,
Epop, Phtf1, Arrdc3, Smco3, Plcb3, Pou4f2, Nt5m, Susd2, Shcbp1l, Myh7, Ptprm, Rasl11b, Scn3b, Pla2g2f, Trim37, Chrm3, Vwc2, Klhl5, Epor, Grk3, Cdhr1, Rab11fip4, Cmip, Pld3, Rhou,
Ldhd, Sh3pxd2b, Plekho1, Mgat4c, Tenm3, Cracd, Tmem100, Tmem121b, Il20rb, Tmem200a, Stmn4, Ankfn1, Pnkd, Crebrf, Baalc, Clip4, Cnih3, Crb1, Samd5, Gls2, Gabbr1, En1, Dbndd2, Vwc2l, Dbi,
B4galnt3, Shisa6, Cdk18, Pex5l, Fbln7, Dbn1, Gad1, Arsg, Sh3gl3, Kcnh3, Rorb, Far2, Cntn3, Sfxn5, Lmo3, Dpysl2, Scn9a, Slc27a3, Enc1, Syndig1, Erp29, Mpped1, Ngef, Col9a2, Cmtm5,
Htr2a, Hcrtr1, Tmem200b, Entpd4, Scn4b, Tspan2, Galntl6, Armh4, Id2, Slc16a6, Amigo1, Fbxo2, Gpc5, Kcnip2, Ermn, Slc25a29, Ccdc121rt2, Rcor2, Asap1, Vstm2a, Bean1, Odc1, Sgsm2, Stk17b, Ywhah,
Iqsec3, Nxph4, Lancl1, Pik3c2b, Septin9, Hspb8, Hs3st2, Kcnh2, Fkbp2, Fgf1, Pappa2, Spag5, Lhx2, Ppp1r16b, Muc3a, Smarcd3, Fa2h, Hs3st4, Arap2, Synm, Fads1, Mt3, Pnoc, Lgals1, Sik1,
Mcub, Gabrb1, Sema4a, Rhobtb3, Id4, Dcc, Gatm, Ttn, Htr1a, Ndst4, Cys1, Grip1, Six3, Rph3a, Kcna4, Glul, Fnbp1, Matk, Plekhb1, Chn1, Pld2, Atp2a3, Pbx2, Anln, Coch,
Faim2, Mog, Lmx1b, Hs3st3b1, Kcnj16, Fgf11, Epb41l4a, Ankrd63, Gnao1, Cystm1, Kcnh8, Slc9a3, Camk2g, Igfbpl1, Tecr, Slc20a1, Sema7a, Sdf2l1, Cobl, Rnd2, Shisa3, Sh3kbp1, Unc5d, Tmem200c, Rin1,
Zmynd8, Rabl6, Me1, Unkl, P4ha2, Nrep, Hipk4, Fabp5, Myo10, Syce2, Paqr6, Malat1, Neto1, P4ha3, Dner, Cabp7, Slc29a1, Plekhg5, Minar2, Igfbp5, Pou6f2, Hapln4, Impact, Rasgrf2, Prr18,
Shb, Tlnrd1, Aldoc, Fam117a, Tox3, Ntng1, Lingo2, Tuba8, Gpr153, Sparcl1, Bcl11b, Gltp, Dgkh, Extl1, Tekt5, Pvalb, Mrgpre, Gfra2, Hes5, Shroom2, Sema3f, Gskip, Adcy5, Marcksl1, Has1,
Cacna1h, Nab2, Pigs, Chst1, Nsun7, Susd1, Dgkk, Opcml, Adra2a, Gsn, Ociad2, Adamts20, Lrrtm4, Ampd2, Casz1, Clvs2, Fhod3, Smyd5, Slc14a1, Shc3, Aar2, Dync2i2, Stxbp6, Corin, Cdk14,
Ogfod1, Trabd2b, Synj2, Trim9, Kif3c, Lrrc73, Ramp1, Slc6a11, Nog, Plppr3, Rapgef3, Napepld, Qpct, Kcnc3, Ntrk2, Insc, Aqp6, Reep6, Tspan14, Ccp110, Ccdc148, Pde8a, Pcdh7, Cckbr, Wee1,
Bid, Scn3a, Bhlhe40, Abhd6, Necab3, Clec16a, Inpp4a, Pdzrn4, Galnt14, Ccdc184, Syt5, Stoml3, Jaml, Otx1, Desi1, Hsf4, Kif5a, Nxph3, Nat8l, Il33, Khdrbs3, Prph, Tppp, Mrap2, Upf2,
Rgl1, Nek7, Icam5, Epha10, Pde7b, Dnah11, Ssbp2, Hacl1, Selenos, Sec11c, Dlg4, Uqcc2, Fam169a, Bcar1, Stum, Ass1, Ppp1r3c, Prkaca, Psd2, Spats2l, Nol3, Jam3, Elfn1, Usp14, Mc4r,
Plekhd1, Aldh1l1, Grm3, Nav1, Smarcc1, Lhx9, Maf, Lpl, Yaf2, Myo18b, Map6, Arhgap6, Carns1, Creg1, Dmd, Itgb1bp1, Plk5, Slc35f4, Garnl3, Dgkz, Ankrd45, Tmem132b, Vstm2l, Nrsn1, Gprc5b,
Tafa1, Sort1, Nt5dc3, Klhl13, Eno2, Dagla, Hdac9, Plpp3, Gpr26, Rgs10, Lef1, Nsg2, Cbln4, Neat1, Nsg1, Klhdc7a, Tafa2, Inpp5a, Tnnt2, Slc6a9, Drd1, Grin2b, Lrrc7, Zmat4, Prickle1,
Ptgs1, Tst, Sfrp5, Cyp2s1, St8sia6, Dap, Chrna6, Plekhh1, Kctd16, Rxra, Adcy7, Slc35c1, Ebf2, Grb14, Atp2a2, Ttll5, Abcc8, Vav3, Slc25a1, Tpd52l1, Sall1, Pitpnc1, Slc1a2, Rgs8, Gata3,
Chrm2, Htr1b, Phldb1, Hdc, Mgat5b, Fgf7, Tpgs2, Nell1, Tor4a, Tmem191, Nipal4, Ptpro, Pou3f3, Rgs16, Alk, Galnt10, Cacng3, Egfl7, Reep2, Gcnt1, Mxra7, Zfhx3, Col25a1, Hdac11, Shisa9,
Cartpt
